Gene set: CPC006 THP1 6H-temsirolimus [ci779]-10.0
Species: Homo sapiens
Database: Enrichr library LINCS L1000 Chem Pert
Set type: genes differentially expressed after treatment with a drug or compound
Resource: https://clue.io/

Up-regulated or higher (107):
- ABCB9 (ATP binding cassette subfamily B member 9)
- ACOX1 (acyl-CoA oxidase 1)
- PPIA (peptidylprolyl isomerase A)
- CLU (clusterin)
- CYP2E1 (cytochrome P450 family 2 subfamily E member 1)
- DPYD (dihydropyrimidine dehydrogenase)
- PAX8 (paired box 8)
- PHGDH (phosphoglycerate dehydrogenase)
- ANKRD26 (ankyrin repeat domain 26)
- CEP68 (centrosomal protein 68)
- ATXN10 (ataxin 10)
- ARG1 (arginase 1)
- ACTB (actin beta)
- CCL17 (C-C motif chemokine ligand 17)
- MIA2 (MIA SH3 domain ER export factor 2)
- PSMC6 (proteasome 26S subunit, ATPase 6)
- COPZ2 (coat protein complex I subunit zeta 2)
- RETREG2 (reticulophagy regulator family member 2)
- ATF4 (activating transcription factor 4)
- WNT7A (Wnt family member 7A)
- NPY (neuropeptide Y)
- ADCY2 (adenylate cyclase 2)
- REEP4 (receptor accessory protein 4)
- CYP51A1 (cytochrome P450 family 51 subfamily A member 1)
- PGAM1 (phosphoglycerate mutase 1)
- WSB2 (WD repeat and SOCS box containing 2)
- LSM14A (LSM14A mRNA processing body assembly factor)
- COX7B (cytochrome c oxidase subunit 7B)
- NPAS1 (neuronal PAS domain protein 1)
- NALF2 (NALCN channel auxiliary factor 2)
- ADAM28 (ADAM metallopeptidase domain 28)
- CAPRIN1 (cell cycle associated protein 1)
- CCND2 (cyclin D2)
- FASTKD5 (FASTK mitochondrial RNA regulator 5)
- HHEX (hematopoietically expressed homeobox)
- ARIH1 (ariadne RBR E3 ubiquitin protein ligase 1)
- HUNK (hormonally up-regulated Neu-associated kinase)
- ETV2 (ETS variant transcription factor 2)
- CAPN10 (calpain 10)
- ANGEL2 (angel homolog 2)
- KRIT1 (KRIT1 ankyrin repeat containing)
- HUS1 (HUS1 checkpoint clamp component)
- INSL3 (insulin like 3)
- DKK3 (dickkopf Wnt signaling pathway inhibitor 3)
- MSX1 (msh homeobox 1)
- ALG12 (ALG12 alpha-1,6-mannosyltransferase)
- H2BC8 (H2B clustered histone 8)
- FBXO9 (F-box protein 9)
- ENDOU (endonuclease, poly(U) specific)
- KCNMA1 (potassium calcium-activated channel subfamily M alpha 1)
- ATP6V0A2 (ATPase H+ transporting V0 subunit a2)
- CFH (complement factor H)
- ZNF83 (zinc finger protein 83)
- NOSIP (nitric oxide synthase interacting protein)
- USP15 (ubiquitin specific peptidase 15)
- DTX2 (deltex E3 ubiquitin ligase 2)
- TXNRD1 (thioredoxin reductase 1)
- INPP5B (inositol polyphosphate-5-phosphatase B)
- IDUA (alpha-L-iduronidase)
- CLEC16A (C-type lectin domain containing 16A)
- NPAT (nuclear protein, coactivator of histone transcription)
- XPNPEP2 (X-prolyl aminopeptidase 2)
- ILF3 (interleukin enhancer binding factor 3)
- ADH5 (alcohol dehydrogenase 5 (class III), chi polypeptide)
- EPOR (erythropoietin receptor)
- CPD (carboxypeptidase D)
- NPRL3 (NPR3 like, GATOR1 complex subunit)
- CILP (cartilage intermediate layer protein)
- ENSA (endosulfine alpha)
- NTRK2 (neurotrophic receptor tyrosine kinase 2)
- DMWD (DM1 locus, WD repeat containing)
- DNMT1 (DNA methyltransferase 1)
- RPA1 (replication protein A1)
- AFF1 (ALF transcription elongation factor 1)
- ASRGL1 (asparaginase and isoaspartyl peptidase 1)
- ERG (ETS transcription factor ERG)
- APBA1 (amyloid beta precursor protein binding family A member 1)
- PPFIBP2 (PPFIB scaffold protein 2)
- HDC (histidine decarboxylase)
- CDH3 (cadherin 3)
- RREB1 (ras responsive element binding protein 1)
- AASS (aminoadipate-semialdehyde synthase)
- PATJ (PATJ crumbs cell polarity complex component)
- CAPG (capping actin protein, gelsolin like)
- GRK6 (G protein-coupled receptor kinase 6)
- HTR5A (5-hydroxytryptamine receptor 5A)
- PHKA1 (phosphorylase kinase regulatory subunit alpha 1)
- APOE (apolipoprotein E)
- SFRP1 (secreted frizzled related protein 1)
- CRBN (cereblon)
- IFNGR1 (interferon gamma receptor 1)
- NPEPL1 (aminopeptidase like 1)
- NR0B2 (nuclear receptor subfamily 0 group B member 2)
- SMC1A (structural maintenance of chromosomes 1A)
- NCR3 (natural cytotoxicity triggering receptor 3)
- MPZL1 (myelin protein zero like 1)
- CCKAR (cholecystokinin A receptor)
- HK1 (hexokinase 1)
- PTK2B (protein tyrosine kinase 2 beta)
- ANKRA2 (ankyrin repeat family A member 2)
- TADA3 (transcriptional adaptor 3)
- TSKU (tsukushi, small leucine rich proteoglycan)
- C1orf35 (chromosome 1 open reading frame 35)
- C2CD5 (C2 calcium dependent domain containing 5)
- BTD (biotinidase)
- SLC25A13 (solute carrier family 25 member 13)
- KAT8 (lysine acetyltransferase 8)

Down-regulated or lower (37):
- AKR1C1 (aldo-keto reductase family 1 member C1)
- ARFRP1 (ARF related protein 1)
- ARHGAP15 (Rho GTPase activating protein 15)
- ATP6V1D (ATPase H+ transporting V1 subunit D)
- ATRN (attractin)
- ATRX (ATRX chromatin remodeler)
- ATXN7L1 (ataxin 7 like 1)
- BTG4 (BTG anti-proliferation factor 4)
- BZW1 (basic leucine zipper and W2 domains 1)
- CAPNS1 (calpain small subunit 1)
- CAPRIN1 (cell cycle associated protein 1)
- CD6 (CD6 molecule)
- CDK10 (cyclin dependent kinase 10)
- CETP (cholesteryl ester transfer protein)
- DBI (diazepam binding inhibitor, acyl-CoA binding protein)
- DPP6 (dipeptidyl peptidase like 6)
- EED (embryonic ectoderm development)
- EPHX2 (epoxide hydrolase 2)
- FKBP4 (FKBP prolyl isomerase 4)
- GIT2 (GIT ArfGAP 2)
- HAND2 (heart and neural crest derivatives expressed 2)
- IER3 (immediate early response 3)
- IKBKB (inhibitor of nuclear factor kappa B kinase subunit beta)
- IKBKE (inhibitor of nuclear factor kappa B kinase subunit epsilon)
- IL1R1 (interleukin 1 receptor type 1)
- ITFG2 (integrin alpha FG-GAP repeat containing 2)
- JADE2 (jade family PHD finger 2)
- LMX1B (LIM homeobox transcription factor 1 beta)
- LPGAT1 (lysophosphatidylglycerol acyltransferase 1)
- LYN (LYN proto-oncogene, Src family tyrosine kinase)
- NUDT21 (nudix hydrolase 21)
- PPOX (protoporphyrinogen oxidase)
- PSMG1 (proteasome assembly chaperone 1)
- PTPRK (protein tyrosine phosphatase receptor type K)
- RXYLT1 (ribitol xylosyltransferase 1)
- TIMM9 (translocase of inner mitochondrial membrane 9)
- TNIP1 (TNFAIP3 interacting protein 1)
